Organism: Homo sapiens
Source: Harmonizome dataset LINCS L1000 CMAP Signatures of Differentially Expressed Genes for Small Molecules
Set type: small molecule perturbation
Association: gene-small molecule associations by differential expression of gene following small molecule perturbation
Measurement: gene expression by L1000 assay

Increased expression (22):
ID2, RARRES1, HMOX1, S100P, ALDH1A1, ABCA8, TENT5A, C1S, GNG11, IGF2BP3, CD36, ID1, AKR1C1, N4BP2L2, TIMP1, NR2F2, HOXC6, JADE2, MKNK2, 1060P11.3, DDIT4, CDKN1C

Decreased expression (28):
- ADM (adrenomedullin)
- AK4 (adenylate kinase 4)
- BTG3 (BTG anti-proliferation factor 3)
- CA1 (carbonic anhydrase 1)
- CA12 (carbonic anhydrase 12)
- EDN1 (endothelin 1)
- EGF (epidermal growth factor)
- FABP7 (fatty acid binding protein 7)
- FST (follistatin)
- GADD45A (growth arrest and DNA damage inducible alpha)
- GADD45B (growth arrest and DNA damage inducible beta)
- GAS6 (growth arrest specific 6)
- GJA1 (gap junction protein alpha 1)
- H1-2 (H1.2 linker histone, cluster member)
- HBEGF (heparin binding EGF like growth factor)
- IER3 (immediate early response 3)
- IL1R2 (interleukin 1 receptor type 2)
- JUN (Jun proto-oncogene, AP-1 transcription factor subunit)
- KLF6 (KLF transcription factor 6)
- MAFF (MAF bZIP transcription factor F)
- MYC (MYC proto-oncogene, bHLH transcription factor)
- P3H2 (prolyl 3-hydroxylase 2)
- PDZD2 (PDZ domain containing 2)
- PTX3 (pentraxin 3)
- RBP1 (retinol binding protein 1)
- SERPINB2 (serpin family B member 2)
- SOCS2 (suppressor of cytokine signaling 2)
- TSPAN7 (tetraspanin 7)

Gene set: BRD-A75817871_blebbistatin_HA1E_6.0_h_40.0_um
